Gene set: BRD-K58323923
Species: Homo sapiens
Database: Harmonizome dataset LINCS L1000 CMAP Chemical Perturbation Consensus Signatures
Set type: small molecule perturbation
Association: gene-small molecule associations by differential expression of gene following small molecule perturbation
Measurement: gene expression by L1000 assay

Increased expression (210):
SNX13, IKBKB, MET, FARP1, GGA2, PYGL, MALT1, SAV1, ARNT2, CYFIP1, SPP1, EIF3F, RAB25, SORBS2, ASPH, BBS1, LRFN4, MLPH, LUC7L2, SLC37A1, TMEM248, RBM47, LRRC8D, SMARCA5, ZNF133,
IL4R, OMG, NBPF10, TBC1D1, FCER2, SLC29A2, CTSB, OXSR1, TMCO6, POGK, TRIP6, FAT1, RNF146, CAPN1, ALCAM, CNKSR1, LINC01963, FBXL2, RIPK2, PODXL, CLNS1A, TYRO3, FGF23, SPTBN2, CSNK2A1,
LINC00472, IPO7, REPIN1, HABP2, PAQR4, TINF2, NNT, MYC, PKM, MBTPS1, NXF2, ALX1, PRCP, TYMS, CUL4A, SQSTM1, CYP2E1, SCMH1, GHRH, CPN1, SLC12A8, DZANK1, TPD52L1, HOXB3, OBSL1,
SSRP1, PPP1R13L, TERF2, AHCYL1, HTATIP2, MUC1, ANKRD26, UBL3, HEG1, CFAP298, PLA1A, CHRNG, NF1, ZBED5, CLK2, TESMIN, ANP32A, NAV2, NEAT1, IL15RA, LRRK1, MCF2L, HIPK2, CREB3L2, CCNI,
COL4A4, ABCA3, MMP7, PLPP2, FGG, GPR183, KCNA4, PSMA1, MUS81, GLRB, DCTD, SEPTIN11, FLI1, LARP7, SLC1A1, ORAI3, TSPOAP1, ABI1, NAA15, INPPL1, GRAMD2B, NSD3, WDR55, PBX2P1, RRAGB,
IRF8, DOCK1, SRRM2, EPS8L2, PTPRM, COL4A3, RRM1, ALOX5AP, SUGP2, FUT2, AP1M2, PGM1, RAB13, GORASP1, PADI1, KTN1, HOXB2, IER3, POFUT2, DENND2B, METTL25B, NTRK2, PARD3, STX4, KAT5,
ENTREP3, SPEG, GMPR2, LRRC31, DENND4B, CD82, EYA3, MAP3K5, EFHD1, PPME1, NASP, LRBA, GNB5, ZNF33B, FTSJ1, TSPYL5, LRP5, SLA, PPP6R2, LAD1, RGL2, TNFAIP8, SHANK2, SDR39U1, POU2AF1,
IPO9, AGFG1, PDS5A, TNC, RPL22, GLI3, CLDN4, ZNF281, DHX9, TYR, ACTR3B, MITF, CREBZF, AKR1B10, EPCAM, PTPRF, CSPP1, DNAL4, RFX3, NUPR1, ADSS2, LMF1, USP47, RBM17, POU6F1,
TMBIM1, GP1BA, LRRC61, USP24, PALLD, ADH7, UBE2E1, SPG21, SAMD14, F12

Decreased expression (265):
AGL, PPEF1, GNLY, ATP5ME, PRDX2, GALNT6, RDH5, HLA-G, UFM1, SLC26A3, MATN3, ZNF395, HFE, SYT1, XPO4, ANGPT4, CBLL1, SPINT3, UPK1A, NAALAD2, EML1, SCN7A, SLC4A8, IL13RA2, TACO1,
GZMH, METTL2B, PSMD5, PAX7, HUS1, GPC4, MPHOSPH8, KCNMB4, NAT1, SLC67A2, CLDN11, EOLA2, SPRYD7, CHRNB4, SLC46A3, CNGA3, SPAG11B, PIWIL2, UGT2A3, OPN1SW, SHH, ERP44, SAP30L, MVK, XPNPEP3,
COX5B, TBC1D30, OGN, PDPN, SOX18, CRHR2, QPCTL, ARR3, CYTH4, GCK, PRF1, DEFB126, NANS, MYCN, OMD, TXK, PPY2P, ECE2, PARPBP, PIGG, MYOM2, TIMM22, S1PR5, HAPLN2, CAPN9,
GIPC2, MRPL41, STXBP2, NAALADL1, ATXN7L1, HOXD1, MFAP4, CPA2, PPY, NAA16, F10, TIGAR, LRRC20, ASPA, HHLA2, L1TD1, REG1B, PPP1R12B, POLR2J4, MBTD1, GALNT8, STK10, CD160, ZNF484, BRCA2,
TRAIP, LRRC19, IFI27, MAPK13, DNMT3L, SKIL, NDUFA8, PMFBP1, MYH15, OLFML1, OCRL, NDUFA9, ENOX1, ABCD2, FXYD1, CILK1, IFI6, EOLA1, ZNF391, PSMB9, ACOT8, PDGFD, PARM1, EBF2, PGF,
PRPH2, CKAP2, SKP2, HAAO, BCAP31, FN3K, DRD4, SLC22A11, RUNDC3B, HCRT, TLR3, INSL3, ZNF8, CD8B, SPINK2, ZNF385D, PITPNM3, TUBD1, IL11RA, CD8A, BMP5, TAF13, GRPEL1, CEP295, PSMC3IP,
DHRS2, ATP1A3, HERC4, MYCT1, BRAP, PCSK5, IL37, TRPC6, ITM2A, UPP1, CABP5, ZNF362, DBF4B, GPRASP3, EIF5A2, CCR4, REG3A, WBP4, TMUB2, MX1, TMEM35A, OAS1, RFNG, CDH10, AASS,
POU3F1, TEX14, TPD52L2, ZNF695, NAT8B, UTF1, SEPTIN6, GALR1, SLC12A2, CSRP3, TNNC2, NDUFB8, OR2J3, RAB40AL, ATOH1, ASIP, CNMD, WNT1, REPS2, NR5A1, CRYBB1, CDSN, ORC6, KLRF1, GLT8D2,
CEP112, TP53TG1, GALR3, FOXD3, TNFAIP6, ATOX1, SCAI, PRLH, CCNT1, HOXC5, DNAJB5, GUCA1A, CTSW, ZBTB7C, ZG16, VIP, COL21A1, PNLIPRP2, ADIRF, IFI44, TMBIM4, ADGRB3, PCDHA6, GFOD1, TIAM2,
EMP2, UCN, AIRIM, TTBK2, ACSM1, GAK, DAZL, ABHD6, FAM162A, DBH, ISCU, XCR1, BAZ2A, LIM2, CHCHD7, COQ8B, ISG15, SUV39H2, GNMT, SCN11A, LRP1B, ANGEL2, FOLR3, PDCL, SLC29A3,
FAM169A, MAGIX, ZZEF1, SLC31A1, GPR25, SI, MAGT1, OSR2, TREX2, SLC25A31, RCAN3, WDTC1, TCTN1, ZNF324, RNF186
